EPHA2 knockdown 96h HCC515
Homo sapiens, Enrichr library L1000 Kinase and GPCR Perturbations

Set type: genes differentially expressed after knockdown, knockout, mutation or overexpression of the named gene
Resource: https://clue.io/

Up-regulated or higher (300):
ABCC9, ABHD6, ACTR5, ADD2, ADRA1D, AGBL3, AIRE, AKAP5, AKAP8L, ALLC, ALX3, ANKMY1, ARB2A, ARR3, ASB1, ASB6, ASMT, ASPHD1, ATXN7L1, AVPR2, B9D1, BEGAIN, BFSP2, BRD3OS, CACNA1B,
CACNA1F, CACNB2, CADM4, CAMSAP1, CAPN10, CCDC106, CCDC181, CCDC30, CD209, CDHR5, CDKL3, CDKN2D, CFAP43, CFAP44, CIZ1, CNBP, CNPPD1, COL19A1, COQ8A, CPS1-IT1, CREBZF, CRYBA4, CRYBG2, CTNND2, CYP2A7P1,
CYP2U1, CZIB, DCAF15, DCAF17, DCAF4, DDX4, DELE1, DGKD, DHX35, DNAH9, DPYSL4, EEF1AKMT2, EFL1, ELAC1, ELP6, EPM2A, ERAP1, FAM114A2, FAM13C, FAM186A, FAM89B, FBXO3, FBXO38, FBXW11, FEM1B,
FGF12, FLJ20712, FNDC8, GAP43, GID8, GIP, GLP2R, GNPDA1, GOLGA8G, GPD2, GPR25, GPR32, GPR45, GRIA3, GRIK1, GTF3C2, GUCA1A, H2BC11, H3-4, HABP4, HAGH, HARS1, HBP1, HDAC3, HINFP,
HNF4A, HNF4G, HPS6, HRH2, HS6ST1, HTR7, HUNK, IFT70A, IGHA1, IGSF9B, IL36A, INSIG2, IQCH, IRF2BP1, ITGB1, JMJD7, JPH3, KCNA5, KCNA6, KCND2, KCNE1, KCNH1, KIF1C, KIR3DX1, KLF17P1,
KLHL21, KLK15, KRT19P2, KRT3, KRT35, KRT37, LCT, LIMD1, LIN7C, LINC01565, LINC01963, LLPH, LOC100130741, LOC282997, LOC79999, LRP1B, LRP2BP, LRRTM4, MAFK, MAGEB3, MAGEB4, MAL, MAP3K13, MARK2, MBL1P,
METTL4, MFAP3, MGAT5, MINDY2, MLN, MON1B, MORC1, MPL, MSI1, MTMR8, MTNR1A, MTUS2, MYBPC3, MYCNOS, MYNN, MYO7B, N4BP2L2-IT2, NCLN, NEUROG1, NEUROG3, NFATC2IP, NFRKB, NHLRC2, NLGN1, NRAS,
NRL, NUDT13, OPRL1, OR1F2P, OR2B6, OR3A2, OR7A17, P2RX3, PANK3, PATZ1, PBRM1, PCBP1, PCDHA3, PCDHB11, PCDHGA11, PCDHGC3, PCYT1A, PDLIM4, PDX1, PNLIPRP2, POGLUT1, POLDIP3, POU3F1, POU3F3, POU3F4,
PPIL6, PRDM16, PRDM8, PRELID3B, PRKAG2, PRX, PSPN, PTCD3, PTGS2, PTH, PTPN1, PXN, RAB3GAP1, RASAL2, RBBP9, RDH14, REXO4, RGS12, RNF32, RNFT1, RPGRIP1, RPL7, RPS14, RS1, RXFP3,
RYK, SARDH, SBSPON, SCRN3, SEMA3D, SHMT1, SIAH1, SIGLEC6, SIK2, SIRT4, SIRT5, SLC24A2, SLC25A4, SNX2, SOX2, SPIDR, SRC, SRF, SSTR5, STAM2, STMN3, STX10, SURF1, SURF2, TAF4,
TAF6L, TAF7, TAOK2, TBX10, TBX2, TCP10L, THAP9, TIGD6, TIMM10B, TMEM70, TNNI3K, TNXB, TPT1P8, TREH, TRIB3, TRMO, TRMT1L, TTC12, TTC22, TUFM, TULP1, TUSC2, UBE2B, UBE2D2, VEGFB,
VPS13B, VPS16, WRNIP1, ZBTB6, ZC3H13, ZCCHC4, ZER1, ZFP2, ZFTRAF1, ZHX3, ZNF143, ZNF222, ZNF227, ZNF234, ZNF235, ZNF3, ZNF385D, ZNF41, ZNF419, ZNF460, ZNF510, ZNF549, ZNF614, ZNF639, ZNF696

Down-regulated or lower (300):
CCDC134, CXCR6, CBLB, SH2D3C, GPR12, GTSE1, EWSR1, ST3GAL4, SCIN, KCNQ3, NUP54, NCOR2, FOXE1, DAPK2, NUP214, MIF, DSCR4, RPL18, GPR21, GPRIN2, PREX2, JPH2, ZNF280A, ZSCAN32, CAPN6,
HSPA12A, PVT1, TRPC2, PRR11, COL13A1, LCAT, CENPM, CHRND, B4GALNT1, HADH, USP29, GNL3L, EP400, TBC1D29P, PIDD1, DNM1, C3orf36, FCF1, CTAGE9, S100A4, OR7C1, CTF1, RALGPS2, SEC13, TTLL5,
NCOA3, DKFZP434A062, GPATCH8, FBXO24, SCARB1, HCG4B, ZNF770, MIA2, NEU3, BMP1, CD300C, HAUS5, HCFC1, KIR2DL1, LCOR, RECK, IFNA7, GDF15, ADAM5, ITGAE, CHRNA6, IFNA4, TRIM62, FLJ21369, SYNCRIP,
ADGRL1, TEX13A, TIMM9, OSBP, OR7E24, CEP97, ADPRH, GATA2, MMP27, FAM3A, LOC441601, GPR31, LRRC40, TCEA2, RAB27A, GTF2A2, CENPO, VPS13D, RUNX2, MAPRE3, BCL2, ZNF518A, SHBG, TTC21B, OR7C2,
DIP2A, CABP5, FSTL4, SLCO1A2, EOLA1, MTNR1B, BRAP, RASA3, LINC03124, SCFD1, KIF15, SDK2, LHPP, INCENP, APOBEC3G, CHERP, AMBRA1, PSMB2, DMC1, CEP43, KCNA4, IFNA16, ADAM30, SLC7A5, PKD2L2,
DCHS2, GJC2, RNF8, GOLGA2P5, LOC100131510, LOC100129648, NFATC1, DDX47, C2CD3, LRRC37BP1, KSR1, SEC14L4, KCNC4, TBL1Y, CPNE6, LOC100131532, PDPR, NRIP2, FAM66D, GFRA2, CEP290, GLI1, GDF5, CDC25A, NPTX2,
PUS1, CDC20, SGK2, KHDRBS1, DGCR5, ARHGEF15, MTMR10, ZNF174, NSD1, NEURL1, RGS6, APAF1, INPP1, DLG4, LOC647070, HNRNPU, CNGB3, ADAM19, SUZ12P1, TRIP11, WNT10B, GNAS, ALMS1, PI4KB, SYNGR4,
EXOG, CHRNA10, TSPY1, PGP, EOLA2, PSG3, RHO, SETD5, MTRF1L, DTNB, RNASEL, HECW1, SUPT20H, PSG1, CYSLTR2, XCR1, TNFSF9, SEC24D, NPFFR1, NOS1, TYMS, RPSA, ABCB8, TRAPPC3, SIT1,
ZIC4, SPR, SRGAP2, PCDHA10, CHRNB3, RANBP17, LYZL6, PBOV1, CDK7, DRICH1, CCIN, RREB1, UBQLN4, NLRP1, ATAD5, RBMS2, GINS2, CCHCR1, TAS2R8, KIAA1654, C3orf18, SUPV3L1, CANT1, RAD51, PYCR1,
OTUB2, AMELY, ZCCHC8, GOLGA4, RAX, AAK1, PSG2, NUDT7, GOLGB1, DNAJB12, TIMELESS, GGTLC2, LRP5L, CD101, LRRC75B, EML2, TMEM214, GRIN2B, ERN2, RAN, IFNA10, HLA-DOA, LOC100287483, PKMYT1, PSMD9,
PSG9, RUNX1-IT1, SBNO1, SPDEF, LRRC8E, RBMY2FP, GTF2E2, ERCC4, MKI67, ADGRE3, MLL4, SMO, CDCA8, ZNF335, ABCG4, GRIN2C, R3HDM1, VPS53, SLC30A5, MYOG, GON4L, ELK4, GP6, MPC2, PLAC4,
KLHL18, GJA9, BRCA1, ACKR5, C22orf46P, PDCD1, DOCK5, SLC8A1, DNM1L, LUZP4, PLEKHG3, TAAR2, FSHR, VEZT, FASTKD4, GMEB1, KCNJ9, CYLC1, BIRC5, PAK4, PSG7, NOCT, DOHH, ZNF75D, TTI2
